Organism: Mus musculus
Source: Enrichr library Gene Perturbations from GEO
Set type: genes differentially expressed after knockdown, knockout, mutation or overexpression of the named gene
Resource: http://www.ncbi.nlm.nih.gov/geo/

Up-regulated or higher (220):
LOC100040377, Cd72, Pex39, Trim30d, Mir22hg, Poln, Zfp69, AW050198, Htra4, Serpina7, Ppbp, Myh7, Xkr6, Thy1, Mansc1, AI447881, Pf4, Oscp1, Cldn23, Gm11346, Bank1, 3100003L13Rik, Zfp810, Scara3, Nr3c2,
Tspyl4, D19Ertd744e, Trim34a, Trim5, Fos, Clec12b, D830026I12Rik, Slc38a6, Kdm5d, H2-Q2, Tubb1, Eppk1, Adgrg2, A630001G21Rik, Pate4, Gm15706, Gm11266, Dnah7b, Ccdc62, 2410022M11Rik, Gm8369, Scart1, Eif2s3y, Casp4, Ttr,
LOC433053, 2810433D01Rik, Lacc1, Spink8, Egr1, A230055J12RIK, Defb2, 5430437J10Rik, Cyp4a12a, Ddx3y, AI835735, Hamp, Xlr4c, Tmem40, GM19586, Gm5817, Sult1d1, Hspb6, Klra8, AV099323, Fga, Irag2, Ttc39a, Zbtb22, Pfn2,
A930006K02Rik, Gm15972, Ccdc122, Mgst2, F5, B430316J06Rik, Slfn4, Siglecg, Cckar, Tpd52l1, Crisp1, Gm17501, Ms4a1, Akr1b7, Btla, Fkbp1b, Gm1976, Clec1b, Cd19, Mthfd1, Cdc14b, AW125324, Samhd1, Esm1, Alox12,
Ctsw, A730035I17Rik, Gm11772, Ppil6, Cyp2c29, Cntn1, Mirt1, Stx11, Lrguk, Svs4, Prkag3, Tlr1, Lst1, Efcab7, Plac8, Col20a1, Abcc4, LOC100039111, A930041H05Rik, Ltf, BC048546, Cyp3a11, Taf9-ps, Ctse, Fyb1,
Trim30a, A930035D04Rik, Rpgr, Zgrf1, Gm4076, BC017158, A030005L19Rik, Adamdec1, Klra18, Hpcal4, Rfx5, Cuzd1, Pilrb1, Tnfrsf13c, Sat2, Defb1, Klra3, Nrgn, Aldh5a1, 9130007G19Rik, D130037M23Rik, 1110050P16Rik, AI661384, Cdh26, LOC100504898,
Ofd1, Uty, Slc35d2, LOC102635290, LOC497255, Acvr2a, Trim30b, Timp4, Sybu, A530030E21Rik, Cirbp, Ttc6, AW552393, Junos, GM19831, Alb, Cd300lb, Chac1, 2900001G08Rik, 4930426D05Rik, Gm38457, Wfdc15b, Fam120aos, Fcmr, Slc25a53,
Uqcc5, Ap4m1, Cyp2c50, Blk, Adgre4, Pih1d2, Gp1bb, 4432414F05Rik, Tmem203, Crispld1, Cstad, Zfand4, 9530057J20Rik, Kctd14, Carns1, LOC100048884, Ms4a4c, Ptpn20, LOC100504949, Cd300lf, Dhtkd1, LOC100504837, Cdkn2b, Gna14, Bpifa1,
Mup7, 4833423F13Rik, Plch1, AA386476, A430103D13Rik, Misp3, Lilrb4a, H1f2, LOC100503888, Adamts20, Gm9776, Slc6a20a, Blm, Gm19980, Parp11, H2ac19, Ntan1, Mndal, Semg1, Sft2d3

Down-regulated or lower (380):
1200016E24RIK 2310067E19Rik 3930401B19Rik 5730453C05Rik 5830417I10Rik 5830436I19RIK 6030451C04Rik 6720407P12Rik 8030447M02Rik 9430091N11Rik A430061O12Rik A430081F14RIK AA409368 Aamp Acin1 Acot1 Actb Acvrl1 Adap2 Adipoq Afg2b Agap3 Ago2 Ahsa2 AI256396
AI413582 AI428301 AIM1 Aldh1a2 Alyref2 Ang Ap2s1 Apbb1 Apoe Aqp1 Por Arrb1 Bnc1 Aspn Atf5 Atg101 Atp5f1b Atp6v1f AU018740 AU021760 AW209491 AW556556 AW987390 B4galt4 B930096F20RIK
Bach2 Bag3 Bcam Blcap Bmper Borcs6 Bsg Bst2 C1qc C1ra C1s1 C330006P03Rik Cacybp Camk1 Cbx6 Ccdc117 Ccdc25 Ccl17 Ccnd2 Ccnk Ccnt1 Cct7 Cd34 Cd48 Cdc42bpb
Cdc42ep1 Cdkn1a Cdkn2d Cdr2 Cebpa Cemip2 Chchd2 Chka Chordc1 Chtf8 Clca1 Cldn18 Cldn25 Cpeb1 Creld2 Csrp1 Ctsd Ctsz Cxcr4 Cyp1a1 Cyp26b1 D15Wsu126e D5Ertd798e Dapk1 Dbt
Ddit4 Derl2 Dnaja1 Dnajb1 Dnajb14 Dnajc3 Dnttip2 Drap1 Dusp14 DXErtd242e Dynll1 E430024C06RIK Echs1 Egflam Ehmt2 Eif3b Eif5a Elf2 Elfn1 Emcn Enpp5 Erg28 Ergic2 Fabp1 Fabp5
Fam13a Fblim1 Fbxo30 Fcgr3 Fkbp2 Fn1 Ftl1 Fxyd1 Gabarap Gabarapl1 Galnt18 Galnt2 Gata5 Get3 Git1 Glmp Gm5805 Gm8801 Gnb2 Gp2 Gpbp1 Gpc3 Gpihbp1 Gprin3 Gpx3
Grap Gria1 H2-Ab1 H2ac23 H2bc13 H3c14 H3c15 Hepacam2 Hilpda Hmga1b Hmgb1 Hsp90aa1 Hsp90ab1 Hsp90b1 Hspa12b Hspa1a Hspa1b Hspa8 Hspd1 Hspe1 Hsph1 Hyal2 Id1 Irak2 Itgb1bp1
Josd1 Jup Kars1 Kat5 Kctd10 Kif5b Klf11 Klf2 Klhl29 Klhl42 Kmt2a Lap3 Lgals9 Lgmn Lmo4 LOC100503146 LOC100505278 Lrat Lrrn4 Lrp4 Ltbp4 Luzp1 Mafg Manf Map7d1
Mapkapk2 Matn4 Mbd1 Mef2a Mettl24 Mex3b Mfap2 Mfap4 Mgl2 Mis12 Mkks Mlf2 Mmgt2 Mgat2 Morc4 Mrc1 Mrpl18 Mrpl45 Mrps18a Mrps6 Mrtfa Msln Mta2 Psap Muc1
Muc16 Myl9 Naa16 Nfe2l1 Nos3 Npc1 Npr3 Nr1d1 Nr1h3 Nt5dc2 Nudt21 Nudt3 Nutf2 Oaz1-ps Oplah Ormdl3 P3h3 P4hb Pamr1 Pank3 Pcdh17 Pdcd5-ps Pdpk1 Pecam1 Pfdn1
Phax Phb1 Phf10 Phlda3 Pierce1 Pkn2 Pkp4 Plcxd3 Plec Plin3 Pmepa1 Pnp2 Poglut3 Ppp1ca Ppp1r14c Ppp4c Pprc1 Prex1 Prg4 Pkd1 Prmt5 Psma4 Psmc5 Psmd8 Pum1
Pura Pus7 Rab32 Rabac1 Rabggtb Ranbp9 Rapgef5 Rasip1 Rasl11a Rb1cc1 Rbmxl2 Rbp1 Rdh11 Reg3g Resf1 Rhog Rin2 Rnf125 Rnf167 Rnf216 Rock2 Rpl14-ps1 Rpl18 Rps4l Rras
Rras2 S1pr1 Samd12 Scoc Scube2 Selenok Selenon Serpinh1 Sertad2 Sfmbt2 Sfrp2 Sftpb Sh3gl3 Shank3 Siah1b Skic2 Slc29a1 Slc38a5 Slc4a2 Slc61a1 Smagp Smarcc1 Sp3 Spns1 Add1
Ssr2 St3gal2 Stard10 Stbd1 Stip1 Stk16 Stk33 Swi5 Synm Tagln Tanc1 Tecr Tex11 Tfec Tgfb3 Thbs3 Tie1 Timm13 Tk2 Tmc6 Tnfrsf25 Tns2 Tnxb Tppp3 Traf2
Trf Trp53bp2 Tspan4 Tuba3b Ube2c Ube2l6 Ube2s Ubn1 Ubxn1 Upk3b Uso1 Usp12 Vasp Vcp Wwtr1 Xist Xtbd1 Zbed4 Zc3h11a Zc3h15 Zcchc24 Zfp382 Zfp423 Zfp874a Zfp975
Zfpm2 Zfta Zkscan3 Zmym1 Znfx1

Gene set: Gata5 KO mouse GSE47425 sample 77
Study: GSE47425
